Fumaric acid_SW1417
Homo sapiens, Harmonizome dataset Tahoe Therapeutics Tahoe 100M Perturbation Atlas

Fumaric acid perturbation in SW1417 cell line (Tahoe Therapeutics)

Set type: drug perturbation
Association: gene-drug perturbation associations by differential expression of gene following drug perturbation
Measurement: gene expression by RNA-seq

Increased expression (100):
- KRT8 (keratin 8)
- SLC2A1 (solute carrier family 2 member 1)
- KRT18 (keratin 18)
- GPRC5A (G protein-coupled receptor class C group 5 member A)
- PLEC (plectin)
- EEF2 (eukaryotic translation elongation factor 2)
- MYH9 (myosin heavy chain 9)
- HNRNPA2B1 (heterogeneous nuclear ribonucleoprotein A2/B1)
- TMSB10 (thymosin beta 10)
- LOC112694756 (uncharaterized LOC112694756)
- SRRM2 (serine/arginine repetitive matrix 2)
- NONO (non-POU domain containing octamer binding)
- HSPA8 (heat shock protein family A (Hsp70) member 8)
- TMSB4X (thymosin beta 4 X-linked)
- SEMA3B (semaphorin 3B)
- TNIP1 (TNFAIP3 interacting protein 1)
- HNRNPA1 (heterogeneous nuclear ribonucleoprotein A1)
- ANXA11 (annexin A11)
- PTMA (prothymosin alpha)
- HSP90AB1 (heat shock protein 90 alpha family class B member 1)
- NUMA1 (nuclear mitotic apparatus protein 1)
- RPL3 (ribosomal protein L3)
- PPP1R15A (protein phosphatase 1 regulatory subunit 15A)
- PGK1 (phosphoglycerate kinase 1)
- FLNA (filamin A)
- B2M (beta-2-microglobulin)
- NDRG1 (N-myc downstream regulated 1)
- MGAT5 (alpha-1,6-mannosylglycoprotein 6-beta-N-acetylglucosaminyltransferase)
- ACTN4 (actinin alpha 4)
- FXR1 (FMR1 autosomal homolog 1)
- EZR (ezrin)
- EWSR1 (EWS RNA binding protein 1)
- CTNNB1 (catenin beta 1)
- VEGFA (vascular endothelial growth factor A)
- FOSL1 (FOS like 1, AP-1 transcription factor subunit)
- HNRNPH1 (heterogeneous nuclear ribonucleoprotein H1)
- MXD1 (MAX dimerization protein 1)
- MKRN1 (makorin ring finger protein 1)
- EEF1G (eukaryotic translation elongation factor 1 gamma)
- ARGLU1 (arginine and glutamate rich 1)
- BHLHE40 (basic helix-loop-helix family member e40)
- MYO5B (myosin VB)
- PCBP2 (poly(rC) binding protein 2)
- YBX1 (Y-box binding protein 1)
- RPL23 (ribosomal protein L23)
- RAD23B (RAD23 nucleotide excision repair protein B)
- TSC22D2 (TSC22 domain family member 2)
- TRIO (trio Rho guanine nucleotide exchange factor)
- CTNND1 (catenin delta 1)
- HNRNPA3 (heterogeneous nuclear ribonucleoprotein A3)
- ANKRD11 (ankyrin repeat domain 11)
- ELF3 (E74 like ETS transcription factor 3)
- EIF4A2 (eukaryotic translation initiation factor 4A2)
- TEAD1 (TEA domain transcription factor 1)
- DIDO1 (death inducer-obliterator 1)
- LENG8 (leukocyte receptor cluster member 8)
- CEP250 (centrosomal protein 250)
- NPTN (neuroplastin)
- CXXC5 (CXXC finger protein 5)
- MYH14 (myosin heavy chain 14)
- MTHFD2 (methylenetetrahydrofolate dehydrogenase (NADP+ dependent) 2, methenyltetrahydrofolate cyclohydrolase)
- KDM3A (lysine demethylase 3A)
- RPS19 (ribosomal protein S19)
- ADM (adrenomedullin)
- PLAUR (plasminogen activator, urokinase receptor)
- SET (SET nuclear proto-oncogene)
- ESYT2 (extended synaptotagmin 2)
- PKM (pyruvate kinase M1/2)
- DSPP (dentin sialophosphoprotein)
- AFDN (afadin, adherens junction formation factor)
- YWHAZ (tyrosine 3-monooxygenase/tryptophan 5-monooxygenase activation protein zeta)
- HLA-A (major histocompatibility complex, class I, A)
- DDIT4 (DNA damage inducible transcript 4)
- AMOTL2 (angiomotin like 2)
- NR1D2 (nuclear receptor subfamily 1 group D member 2)
- YWHAG (tyrosine 3-monooxygenase/tryptophan 5-monooxygenase activation protein gamma)
- NCOR2 (nuclear receptor corepressor 2)
- HNRNPU (heterogeneous nuclear ribonucleoprotein U)
- TRA2B (transformer 2 beta homolog)
- MYO10 (myosin X)
- EEF1A1 (eukaryotic translation elongation factor 1 alpha 1)
- TPM3 (tropomyosin 3)
- APLP2 (amyloid beta precursor like protein 2)
- HLA-C (major histocompatibility complex, class I, C)
- TINAGL1 (tubulointerstitial nephritis antigen like 1)
- SF1 (splicing factor 1)
- BCL9L (BCL9 like)
- CNOT12 (CCR4-NOT transcription complex subunit 12)
- HOXB6 (homeobox B6)
- ADAM17 (ADAM metallopeptidase domain 17)
- JUN (Jun proto-oncogene, AP-1 transcription factor subunit)
- SFTPA2 (surfactant protein A2)
- CNBP (CCHC-type zinc finger nucleic acid binding protein)
- PRPF38B (pre-mRNA processing factor 38B)
- PRELID3B (PRELI domain containing 3B)
- CST3 (cystatin C)
- HYOU1 (hypoxia up-regulated 1)
- LUC7L3 (LUC7 like 3 pre-mRNA splicing factor)
- MAP4K4 (mitogen-activated protein kinase kinase kinase kinase 4)
- PSMA7 (proteasome 20S subunit alpha 7)

Decreased expression (100):
GAPDH, EHBP1, NCEH1, NEBL, ZBTB20, NFAT5, ROCK2, MAML2, HSPA5, CDK13, SMURF2, JMJD1C, ANKHD1, GNAS, PATJ, STAU1, CDC42BPA, PARP14, TPT1, PTPRK, DCBLD2, IMMP2L, CCND1, ARL6IP1, PLSCR1,
SLC12A2, IER3, GCC2, MACC1, TAF1D, GOLGB1, SNTB1, SLC20A2, IARS1, CADPS, CD2AP, TAX1BP1, ZBTB38, GOLGA4, ZMYND8, MAP4, GPHN, MYO1E, DLG1, SCD, RAB7A, NF1, PKP4, TAS2R14, CD55,
ARID4B, EXOC4, KCNH8, EPS8, SLC38A1, ZSWIM6, VTI1A, CUX1, LRPPRC, SENP5, ETV6, GMDS, TMEM123, CPEB4, NKD1, ADNP, TNFRSF21, VCL, PCLO, NIPBL, CANX, FBXO11, PCSK5, USP34, HM13,
NFIA, TCF12, FNDC3A, ASH1L, SMAD2, PHF14, ARIH1, NRP1, AGAP1, TOP1, MX2, CTNNA2, GPATCH8, GULP1, ZCCHC7, COG5, TMTC2, ANKRD17, BRAF, SBF2, SERPINE2, MKLN1, RTN3, RSL1D1, CDK12
